# CCNI2

Organism: Homo sapiens
Source: Harmonizome dataset CM4AI KOLF21J CRISPRi Gene Perturbation Atlas
Set type: gene perturbation
Association: gene-gene perturbation associations by differential expression of gene A following perturbation of gene B
Measurement: gene expression by RNA-seq

cyclin I family member 2 (NCBI Entrez Gene Database, 645121)

Increased expression (204):
NIPSNAP3B C6orf58 GFAP LILRB3 SIGLEC1 GDNF RSPO3 SLC30A2 SLC30A4 CCL5 PERM1 DDN FBXL8 HPCAL4 LRRTM2 GNLY CELF6 AKR1C2 TRIM15 FOXA1 ADH1B OPRL1 VSX1 AVP HLA-DPA1
LDHC NWD1 LHX6 RNASE6 ANXA2R SPINK14 OR5V1 COL15A1 SFTPB TPSD1 C3orf22 FSCN2 RGPD3 SLC28A3 TCP11 S100A3 ANKRD30B SLC6A1 SMIM47 GGTA1 MCHR1 HTRA4 FRG2C STX11 ACSL5
TREX2 GC HTD2 PLAAT4 CCN6 DPEP2NB C1orf232 H3-7 MYMK PEAK3 CFAP276 H1-8 CFAP119 IMPG1 FAM228A CFAP99 PCDHA3 FOXD1 DNMT3L MEP1A KLHL34 LURAP1L MYO7B TEX101 AMBP
IL31RA IL7R VCX3A SAA1 SLC9A3 BHLHA9 IL5 C1orf162 CACNA1S HTR6 VPREB3 PRM1 HSD17B3 ANKRD33 COX6A2 CARD9 AMER2 RSPH10B CLEC18C CWH43 PATE2 SAMD7 APOL6 UTS2B ACSM4
CLEC4D APLNR TMEM132E MYF6 PCDHGB2 PMP2 TBPL2 CPO KRT14 HSPB2 ADAM7 TMED6 ALOXE3 ANKRD2 DMRTA2 C8G B4GALNT2 MYOZ2 OTOP3 DAW1 LHX2 AOC1 VWC2L GALNT5 CD27
TMPPE ASCL3 CASQ1 UPK1B EFEMP2 ARR3 CIB3 TMEM31 CIB4 LY96 PSG11 TG ZC3H12D TMEM213 LRRC3 ZNF404 GSTA2 PTPRQ PMP22 BAALC MPND ADPRHL1 CBR3 PLET1 INTS7
TRIM56 RPL36AL WDR76 SNAP29 USP43 ERICH2 SHE HACL2 BBS9 ZC3HAV1 RIF1 SLC12A1 MGST3 CDC25B TMEM163 C1QTNF2 KCTD11 GRK7 MDGA2 PFKFB1 LOX CATSPERQ MAFA SMS RITA1
KIF2C SULT4A1 NCK2 ANAPC13 THSD1 MOB1A ZFP62 MICA TRAPPC2 TRAIP RGPD6 WFDC10B USP31 MME SPRYD4 FAAH MAPK6 APOLD1 SCN1B MXRA5 ARHGAP39 TRIM25 CHDH IGDCC3 SPATC1L
GOPC TRUB1 NOVA2 ZFP90

Decreased expression (80):
C22orf23, ANKMY1, FLNC, NTF3, IRF4, RERG, C6orf118, KIAA1328, NPIPB15, SMIM22, LECT2, CLIC2, MR1, BATF2, CD8B, CIROZ, PRB3, HES2, SPDEF, ALDH1A1, LGALS9, THPO, ADAM21, ABCG4, GPR149,
LCNL1, ALKAL1, C4orf50, CXCR4, KLF9, CLDN14, KCNA3, HCLS1, HIVEP3, NKAIN1, NLRC5, ADORA1, ACOT13, TMBIM1, PACSIN2, EPS15, IKZF4, DNAI4, TRABD2B, MTERF1, PECR, RUNDC3B, TMEM190, LHCGR, TRMT44,
FBLN7, FBXO32, SGK2, RAB6A, ALDH1B1, PABPC5, H4C2, MOK, CENPB, DDX28, STX2, SIGLEC10, PRR19, CTSL, TFG, PANX2, SERPINB8, E2F7, TMEM164, DNAJC15, MPHOSPH8, SOX8, TMEM51, RAB14, SPIN1,
FILIP1, ANTXR1, CXCL3, ZFTA, ZNF354B
